BRD-A15079084_phorbol-12-myristate-13-acetate (PMA)_VCAP_24.0_h_10.0_um
Homo sapiens, Harmonizome dataset LINCS L1000 CMAP Signatures of Differentially Expressed Genes for Small Molecules

Set type: small molecule perturbation
Association: gene-small molecule associations by differential expression of gene following small molecule perturbation
Measurement: gene expression by L1000 assay

Increased expression (45):
1060P11.3, ADM, AKR1C2, ANXA4, ATP1B1, BLNK, CAMK2N1, CASP1, CCL2, CCN2, CD8A, CEACAM6, CLEC2B, COLEC12, DDIT4, DHRS3, DIPK1A, DUSP6, FBN2, FLRT2, GYPC, HLA-DQA1, HOXB6, HSPG2, IGFBP3,
IGHM, IGL, LRP10, MARCKS, MMP1, MYOF, NQO1, PDGFD, PIEZO2, PLSCR3, RARRES1, RGS2, SCNN1A, SEMA3C, SULF1, TIMP3, TLE1, TPM2, VGLL4, WNT5A

Decreased expression (37):
AHNAK2, AMD1, ANK2, CALM1, CLU, CSE1L, CSRP1, DDX39A, DHCR7, DLD, EBP, G3BP1, GPM6B, GREB1, HAT1, HMGCS1, IDI1, IMPDH2, LYSET, MCAM, MCM4, MCM5, MSMO1, NUP98, ODC1,
PCDH9, PNMA1, PNP, POLE2, PPAT, RGS5, SAC3D1, SKP2, SLC35F2, TUBB, UBR7, UNG
